Organism: Mus musculus (genes given as human orthologs)
Source: Harmonizome dataset RummaGEO Gene Perturbation Signatures
Set type: gene perturbation
Association: gene-gene perturbation associations by differential expression of genes across RNA-seq samples from NCBI GEO
Measurement: gene expression by RNA-seq

Increased expression (303):
ABCC4, ABHD17A, ABL1, ACER2, ADAT3, ADGRB1, AEBP2, AEN, AGGF1, ALAS1, AMOTL2, AMPD2, ANKRD13D, ANKS1B, AP2A1, APBA3, APLP1, APOLD1, ARHGAP27, ARHGEF1, ARL2, ASB8, ASPHD2, ATP5MC2, ATPAF1,
BAG6, BASP1, BBC3, BCAS2, BDKRB1, BLCAP, BLOC1S2, BTN2A2, C11orf68, CACNA1I, CACTIN, CASKIN2, CBY1, CCDC184, CCDC71L, CCNG1, CCNO, CDC37, CEBPB, CEP170B, CHD5, CHMP2B, CHRM3, CLDN12, CLDND1,
CLPP, CMIP, CNNM1, COL2A1, CPPED1, CREM, CSRNP2, CYBC1, DCAF12, DCTN1, DCXR, DDIT4L, DDRGK1, DEF6, DENND2C, DHH, DHX16, DHX34, DLK2, DOHH, DYNLL2, EED, EFNB1, EHD1, EI24,
ELFN1, EMC10, ENC1, ERH, ESD, ESPN, ESRRA, FAM110A, FAM162A, FAM174C, FAM216A, FBXO33, FHIP1B, FIS1, FLYWCH1, FOSL1, FOXS1, GABRB3, GADD45G, GALK1, GBA2, GCLC, GFER, GGTA1, GLRX5,
GMIP, GNE, GORAB, GPAA1, GPATCH3, GPN2, GPR4, GRHL3, GRIN2D, GSS, GTF2F1, GTF3C1, GTPBP6, H2AZ2, HCAR2, HEXIM1, HM13, HMG20B, HNRNPA0, HNRNPH3, HOMER3, HTR2A, IER5, INHBA, INKA2,
KATNB1, KCNG1, KCTD10, KHDC4, KIF1C, LENG1, LEO1, LIME1, LIN37, LMBR1L, LONRF1, LTB4R2, LZTR1, MAFF, MAP2K1, MAP7D1, MAPKBP1, MDM2, MED9, MEPCE, MEX3D, MGAT2, MICU1, MRPL34, MRPS34,
MTNR1B, MYL7, NAA30, NANOS1, NECTIN1, NELFCD, NFASC, NFE2L2, NFKBIL1, NIPAL4, NPHP4, NQO1, NR2F6, PAF1, PCDHA11, PFN2, PGAM1, PGD, PGLS, PHLDA3, PHOX2A, PIAS4, PIDD1, PIERCE1, PIGC,
PIGF, PITPNM1, PLAGL1, PLCD3, PLPBP, PM20D2, PMM1, POLR2E, PPME1, PPP1R16A, PPP1R37, PRKCSH, PRR13, PTOV1, PTPN5, PTPRJ, PTPRN, PTRH1, PUF60, QSOX1, RAB11FIP4, RAB40C, RAB5C, RAMP3, RBM14,
RBM15, RBM4, RBM42, RBMXL2, RECQL5, RELA, RETSAT, RFX1, RNF10, RNF139, RNF169, RNF215, ROBO3, RPL14, RPL21, RPL29, RPLP2, RPS19, RPS27A, RRP1, RRP36, SACK1H, SAFB2, SAP30BP, SARM1,
SBK1, SERTAD1, SGK1, SH3BP5L, SH3YL1, SIVA1, SLC12A9, SLC16A13, SLC16A8, SLC19A2, SLC22A4, SLC2A1, SLC2A9, SLC35E3, SLC39A6, SLC39A7, SLC41A2, SMAD7, SMURF1, SNCAIP, SNTA1, SOWAHB, SPNS1, SRP14, SRXN1,
SSNA1, STK11, STK32C, STK35, STOM, SVOP, TACR1, TALDO1, TAP1, TBC1D2, TEPSIN, TERT, TFAP2E, TFIP11, THSD7B, TMC7, TMEM120A, TMEM259, TMEM51, TNFRSF10B, TNPO2, TPI1, TRAPPC5, TRIM11, TRIM32,
TSEN34, TTL, TUB, TUSC1, TYMP, TYRO3, UBALD1, UBALD2, UBXN1, UFSP1, UPF3A, VAPB, VENTX, VOPP1, WDR91, WNT11, YBX1, ZBTB7B, ZC3H10, ZCCHC3, ZFP90, ZFPM1, ZMAT3, ZNF365, ZNF771,
ZNF787, ZNHIT2, ZWINT

Decreased expression (163):
BST1, ETNPPL, LARS2, ATG10, LDLRAD4, RBMS3, MIPOL1, SLC1A4, OSGEP, UFL1, ENPP6, EYA4, EMILIN3, UGGT2, PGLYRP1, NFIC, THPO, ANK2, FMO4, SLC5A7, PON2, RPS3A, DRC5, KCNA7, GLG1,
COG5, RPS15, TEP1, ZNF277, SLC26A2, MYOF, ADAMTSL3, LSM14A, COX5B, MGAT4C, OR4Q3, DDI2, NDUFC1, CAPN9, AFDN, FAM228B, MECOM, DMXL2, CHST2, R3HDM2, CMC1, KIF16B, SETD7, AKAP9, EGR1,
CELF2, TOMM7, HLCS, RPS29, RPL37A, FAM177A1, PIEZO2, SC5D, VMP1, NRXN1, SRCAP, ANGPT1, NIN, AHNAK, SCRN1, NSA2, KMT2C, MRAS, DYNC2H1, CNKSR3, TMEM131, USF3, LPIN2, SRRM2, HES3,
PDE6A, RPL23A, NFIA, GBX1, MRPS16, GALNT17, SERHL2, TCAF2, SPACA6, SEL1L, ATP5MF, HIVEP1, RPL30, OCRL, ROBO1, CIITA, ZBTB20, PKN1, RPS3, BCKDHB, CLIP2, BARHL1, MAGEE2, HECTD1, CCDC80,
SLC39A5, MUC6, CYFIP1, CXorf38, ITPR2, FAM20A, SV2B, C17orf78, DPP8, CRYBG1, RASAL2, RNF213, CALML4, TZMP1, MAS1, SYNPO, MAP4, CCDC170, DBI, OR4P4, BPTF, LYPLAL1, RPS24, PER2, RPS11,
SP100, TBX5, RPL5, CHRNB2, TTLL10, DOCK7, TRPC5, LRRC58, BBS9, ZFHX3, TRIM33, MYO7A, PSENEN, DCHS2, VPS26B, POSTN, ANGPTL3, SLC14A2, VPS13B, RPL7A, PRSS55, HMGCS1, ABI2, EXOC6B, NDUFS5,
ACACA, RPS15A, S100A11, SEC16B, NCOR1, RPL35A, ZNF106, TMC2, CHST5, ATP8B1, BLTP3B, PET100, SCFD1

Gene list: GSE201217_2_v_6_usf2_mouse
pwk unirradiated control tail primary fibroblast wt none vs usf2 shrna treated pwk irradiated 6 hours tail primary fibroblast knockdown ionizing radiation 15 gy (RummaGEO, )
Study: GSE201217
Link: https://rummageo.com/term-search?q=GSE201217
